Organism: Homo sapiens
Source: Enrichr library L1000 Kinase and GPCR Perturbations
Set type: genes differentially expressed after knockdown, knockout, mutation or overexpression of the named gene
Resource: https://clue.io/

Up-regulated or higher (300):
ACKR5, ACOX3, ADAMTS13, ANKMY1, ANKRD26, ANKRD36BP2, AOC4P, AP4E1, APOBEC3F, ASCL2, ASMT, ATP2C2, B3GALT1, BCAN, BOK, BRSK2, C14ORF56, C2orf68, C5AR2, CABP2, CACNG1, CARD14, CCDC144A, CCDC28B, CEP162,
CFAP410, CHIA, CHRNA10, CHRNG, CNOT4, CNPY4, COPE, COQ4, CPLX2, CPT2, CRABP2, CRACDL, CRIP1, CRYBB2, CRYGA, CRYGC, CT62, CYP11B2, CYP2R1, CYSLTR1, DENND1B, DGCR5, DIAPH3, DKFZP434A062, DLG4,
DNAH2, DTX2, ECE1, EPO, ERCC6L, ETV7, EXOG, FAM110D, FAS, FASTKD2, FBXO24, FBXO4, FEZ2, FICD, FOXD3, FOXL1, FOXN1, FUT2, FUT5, GABRG3, GARRE1, GDF11, GDNF, GIPR, GLP1R,
GNAT1, GNAT3, GNL3LP1, GOLGA1, GPR157, GPR32, GRIA4, GRIN2D, GRTP1, GYPE, H2AC15, H4C13, H4C2, HAND2, HCK, HDAC11, HEXA-AS1, HGC6.3, HOOK1, HOXD9, HPS1, HSF4, HTT, ID2B, IFNA2,
IFNA6, IGH, IGSF9B, IKBKE, IL20RA, IL5, INKA2, INPP5K, INVS, ITPKA, JAK3, KCNA10, KCNC2, KCNK10, KCNK7, KDM4C, KHDC4, KIF25, KIR2DL2, KLHL1, KLHL20, KPLCE, KRT19P2, KRT8, KRTAP1-3,
KSR1, LAMA1, LCOR, LCT, LFNG, LMO7, LOC100129648, LOC100134713, LOC100506571, LOC400084, LOC646934, LOC79999, LPAR2, LYZL6, MAGEB3, MAGIX, MAP3K13, MAPK4, MED8, MOS, MR1, MS4A2, MT4, MTNAP1, MTNR1B,
NCLN, NDUFAF5, NEU2, NIN, NKX6-1, NOL10, NOX3, NPC1, NPHP1, NPY2R, NR2F6, NTN3, NUDT7, ODAD2, OGG1, OR10H2, OR3A2, OSM, OTUD7B, PAFAH2, PCDHA10, PCDHA2, PCDHA5, PCSK7, PDIA2,
PDX1, PFDN1, PHEX, PHLPP2, PIK3R2, PIN1P1, PKNOX1, PLA2G3, PLA2R1, PLCL2, POFUT2, POU2F3, POU6F1, PPFIA3, PPP2R5B, PPP2R5D, PPY2P, PRDM8, PRMT8, PRO2012, PRX, PSD, PTPRS, RAB3GAP2, RAB9BP1,
RABL6, RAP1GAP, RBBP9, RBM17, RDH8, RECQL5, RFX3, RHO, RMND5B, RND2, RNF208, ROM1, RPA4, RPL32, RPL41, RPS10, RPS18, RPS3A, S100A5, S1PR2, SACK1E, SARDH, SCNN1G, SEC24C, SECISBP2,
SETD4, SGSM3, SIGLEC8, SIRT4, SLC12A3, SLC15A1, SLC18A3, SLC24A1, SLC25A21, SLC28A2, SLC35A3, SLC49A3, SLC4A5, SLC6A2, SMPD3, SNPH, SNTB2, SOCS1, SOCS3, SPATA31F2P, SPTLC3, STAP2, STIMATE, SUGP1, SUPT20H,
TBC1D29P, TBX1, TBX10, TBX4, TBX6, TCL6, THAP3, TIMM8A, TLE6, TLX1, TLX2, TMEM238L, TMEM254, TMEM40, TMEM8B, TNR, TOR1B, TRADD, TRAPPC11, TRBC2, TREM1, TRGV5, TRIM17, TRIP11, TSC2,
TTLL3, UFSP2, USP32, UTF1, VHL, VPS33A, VSX1, WDR25, WDR33, WNT1, WNT8B, XPC, ZBP1, ZBTB7C, ZIC4, ZNF234, ZNF235, ZNF276, ZNF280D, ZNF324, ZNF324B, ZNF355P, ZNF41, ZNF839, ZP2

Down-regulated or lower (300):
OR6A2, LIMK1, ACVR1B, CST8, RPL37, LMTK2, SOD1, ETNK2, SPINT3, WDR48, RPL39, PTPN11, KHDRBS1, TMEM121, RPS13, CACNG5, NCR1, ARK2N, FRS3, SQSTM1, LBR, CLDN14, BCORL1, NPDC1, RNASEL,
KANSL3, FAU, ALX4, ACTR8, RNF32, GPR75, ALLC, KRTAP5-9, TFDP3, BMP8B, EGR4, PLA2G2E, LYPLA2P1, NXF2, CATSPERG, RASSF8, GRIK3, ACRV1, GPR22, RRP8, ONECUT2, SKI, PRDM16, MFNG, GPR135,
TLL2, ASIC2, ARSB, CEACAM4, NTSR1, CTNNA3, LTA, CCT5, RPL13, ERC2-IT1, E2F3, RXRB, ZCCHC8, MPPED1, CEACAM21, RASAL2, SLC37A4, RNF114, CLN6, KLHL11, DDX51, KLHL29, SLC39A9, CACNB4, AUNIP,
TSBP1, FHL5, PER2, GSTM5, OR7A5, TUBA3C, BMP10, C1orf159, PHF8, TES, RNGTT, AGFG1, ZCWPW1, ZSWIM1, C5, CDC45, PCDHB12, OPRL1, LOC100507164, PSPN, ZNF764, RPL5, LIPC, MCPH1, RARB,
GNAO1, GCNT4, SMCP, ITPK1, PEAK1, WIPF2, ELSPBP1, RPS6, PDHA2, TRPM3, CSE1L, SPAG11B, TNFRSF9, CYP4F11, VPS41, TPT1, CYP4A22, TMPO, POLDIP3, ZMYM5, ACR, DOK3, RPS25, AURKA, HMGB1,
TMF1, NFKBIE, ADAM7, PCDHGA9, HSPB1, KAT5, LGALS13, ZNF286A, MROH7, TNP1, HTR6, TYMS, CALB1, CSTF1, EXTL1, LOC100131510, MAGEC2, USP22, MTNR1A, PRDM2, GPX5, SPIDR, SRPK1, SPATA6L, GRIA3,
FASLG, NPAT, LEPR, SYN3, SORBS1, GAPDH, LRRC75B, GALR2, CAST, STK4, KRT37, PPP1R2, GAPDHS, ULK2, FAM90A1, PIP5K1A, SUV39H2, EDDM3B, SUZ12, P2RY1, ITCH, SPATA2, FOSL1, RBM19, EEF1AKMT2,
MRPS12, ABCD4, GNAL, ZFY, BIRC5, ELL2, PRO2964, MTHFD2, ASXL1, INSL6, VPS11, CCDC7, GLRA2, CYP2A7P1, LINC00472, SIVA1, TSSK1B, ARNT, ZFR, KBTBD2, RCC1, H2AP, MASP2, ABCA2, LILRP2,
SLC27A5, DAO, RPGRIP1, IER3, FLRT1, SBNO1, TRPC7, ACSBG2, GIGYF2, IQCK, RAD54L2, MUL1, ALAS1, ITGB1, QSER1, ZNF391, CTSD, PWP1, UPK2, GP6, TULP2, CCT3, LOC100507619, CRISP1, TRAF1,
SSX5, RIF1, E2F1, ARPP19, MYLK, SP3P, ZNF460, CEP97, PKP4, LATS1, SUMO2, LDHAL6B, IKZF1, CYP4A11, CORT, PCNA, PKMYT1, PTPN12, PIAS2, PRKAB2, RPL30, SPAM1, IGKV1D-8, CEND1, ANGEL1,
SELP, SPTAN1, TRAPPC9, RAE1, NUP88, ELK4, POU3F4, TMSB10, SLC6A16, KCNG1, HSF2, RPS16, SUV39H1, TPI1, MPL, ULK4, SOCS7, EDDM3A, TTLL5, NENF, ADARB2, ZNF614, ASH1L, CPN2, ZNF493,
AQP2, SIK2, ACTL7A, CCL16, FKBP4, MUSK, ERO1A, DHRS7B, CCDC33, RPL19, GSN-AS1, MBL1P, SP2, SCN10A, RRM1, PRKAA2, ODF1, CCDC186, DHX34, MLLT10, CDC40, CATSPERZ, CHRNA4, CCDC85B, NR1I3

Set: CDK19 knockdown 96h HT29
